CYP11B1
Homo sapiens, Harmonizome dataset LINCS L1000 CMAP CRISPR Knockout Consensus Signatures

cytochrome P450, family 11, subfamily B, polypeptide 1. This gene encodes a member of the cytochrome P450 superfamily of enzymes. The cytochrome P450 proteins are monooxygenases which catalyze many reactions involved in drug metabolism and synthesis of cholesterol, steroids and other lipids. This protein localizes to the mitochondrial inner membrane and is involved in the conversion of progesterone to cortisol in the adrenal cortex. Mutations in this gene cause congenital adrenal hyperplasia due to 11-beta-hydroxylase deficiency. Transcript variants encoding different isoforms have been noted for this gene. [provided by RefSeq, Jul 2008] (NCBI Entrez Gene Database, 1584)

Link: https://ncbi.nlm.nih.gov/gene/1584
Set type: gene perturbation
Association: gene-gene associations by differential expression of gene A following perturbation of gene B
Measurement: gene expression by L1000 assay

Increased expression (249):
HERPUD1, MMP7, KRT7, QPCT, TGFBI, MSMB, CXCL13, SSBP2, SRC, HSPA1A, CD40, NKX3-1, KRT19, ARG2, TNFSF10, IRS2, ACP3, POU2AF1, TGM2, COL6A2, AMIGO2, NIBAN1, PLXNB2, TIMP1, LUM,
AGR2, PRAME, SLC38A1, KYNU, HS2ST1, TSPYL5, FN1, KLK2, PCP4, SPOCK1, COL4A5, ADO, TFPI2, IKZF1, SERPINA1, AKAP8L, MAGEA3, YBX3, JCHAIN, COCH, HACD1, GABRP, SLC24A3, RRAGA, DNAJA3,
KLK3, PMEPA1, CXCL9, KCNK3, CCL5, PSCA, RNF167, MAGEB2, MX1, BIK, COL4A6, ALOX5, PAX5, SLC7A7, ATG4B, WDR45, CTSH, CD79A, TMPRSS2, DNAJB2, AMDHD2, ATF4, USP3, CSGALNACT1, NBL1,
ASNS, CLGN, MICAL2, PSAP, RABEP2, ARNT2, PPP1R15A, IRF7, COL9A2, PBXIP1, FGG, RBCK1, MLPH, PACSIN2, LTBR, RRAS2, NCAM1, GSDME, PLD3, APOD, POLDIP2, TIMM17B, MYRF, KRT18, TRIB3,
TSPAN8, FABP6, AIM2, OSBPL10, ABCC1, HGS, MARS1, CD70, PIEZO1, IRF8, PHB2, HSPH1, ABL1, ELF4, CST3, SH3GLB2, SCUBE2, UBR4, TM4SF1, G6PD, AKR1C1, MAGEA4, LCK, NINL, EEF1A2,
PGC, FLNA, CYP1B1, EIF2AK3, CLDN1, S100P, ADGRE5, PXDC1, HHEX, GNLY, P4HB, ARHGAP29, AKR1B1, INPP4B, WDR13, PNKP, FUCA1, MLXIP, ATXN1, WSB2, PLIN2, CD55, TACSTD2, LPAR6, CRISPLD2,
PRSS8, CDC34, GNA11, ALDH2, COL15A1, NR0B1, ACADVL, TYMP, STXBP2, ITGA3, GABARAPL1, GLS, GOLGA8A, MT1M, PAEP, PDZK1IP1, TRAF4, KLHL24, ZNF266, SCGB1A1, PRUNE2, HLA-DMB, IL10RA, ATG101, TNFSF9,
AKR1C2, TGFB1, GPC3, GGT1, MBOAT7, SMAD7, PEG3, FHL1, FGFR2, CACNA1D, MICAL1, RIN2, PARP12, ST18, CHGB, FOSL2, OPLAH, PLBD1, PRF1, DLK1, ADRB2, COMT, DUSP5, MED15, SIDT2,
LEF1, MAGEA12, NPTX2, YARS1, TUFT1, FGF13, EXOC7, CCNB1IP1, HPGD, NEFH, PDE4A, ANKRD10, OGFOD3, FADS3, GZMH, ZMYM2, GOLGB1, GZMB, LAMB3, SSX1, DDIT3, CORO1B, SLC7A11, TRPM4, RNASET2,
MAP4K3, TNFRSF21, CDKN1A, VAMP8, CSRP3, SPINT1, TFAP2C, ACP2, LHFPL2, SLC25A36, APOB, CAPG, CDIPT, MOCOS, NUPR1, KCNJ16, TESK1, CASP8, MZB1, LAMP1, CHI3L2, DES, BLNK, MXRA7

Decreased expression (250):
CXCL14, S100A8, S100A9, LSM5, PCK1, TSPAN3, SELENOP, ADD3, CA12, GGH, ACKR3, MAB21L2, RPA3, SKP1, COXFA4L2, CLC, RIDA, PLK1, TXN, IFITM2, SPRR1B, CHI3L1, TMEM14A, LCP1, CLNS1A,
SPRR1A, LRRC17, LYPLA1, TFF3, PODXL, CLU, PLPBP, RGS4, HSPB1, SLIRP, POLE2, FABP5, GCA, CXCL12, AK4, FAR2, CD36, PPBP, CTSG, PITX3, CRYZ, LXN, SCGB2A1, CASP2, DCK,
MECOM, CDKN1B, AOC1, CYP2J2, MAP7, CETN3, WDR7, ERLIN2, OLFM1, MNAT1, PPA1, ID4, EFEMP1, OPHN1, IGFBP2, GATM, PRDX2, IFITM1, CLIC5, CSF2RB, DLEU1, FABP4, ACOT13, IER3IP1, TMEM176A,
CPA3, LGALS4, RAPGEF5, CHEK2, KRT23, PSMD10, ANP32E, SFRP4, CDC20, HBB, NOTCH3, PLAT, FAM162A, LSM1, TCN1, THY1, MRPS33, HIP1, CD248, PTPRZ1, COMMD8, PI3, EXOC5, CMAHP, MYB,
SLC4A4, LMAN1, BEX3, PCOLCE, BBOX1, CXCL8, HPF1, COMMD10, HNRNPL, ESR1, ALG8, PLIN1, COQ8A, IMPA2, ENPP2, DOK5, SIVA1, EMC2, MUC2, COL3A1, SCD5, S1PR1, MRPL39, MTHFD1, SELENOW,
RGS5, ARPC1A, DNASE1L3, HILPDA, TMEM38B, ENY2, ACYP1, SCD, PRKAR2B, CALML3, PECR, DLGAP5, RCN2, SSR3, RCAN1, SUCLA2, ASH2L, FLT1, NDUFB3, GPX2, ADH1C, TMT1A, GBE1, AUTS2, C1GALT1C1,
MRPS28, GINS2, B3GNT2, TP53, KRT20, LAPTM4B, CFI, ID2, IFITM3, AREG, TAF9B, NOX1, PRTN3, DIPK1A, PKP2, BHMT, TCTN2, MMP12, GGCT, CYP4F3, ARG1, SCRG1, RNASE1, LEFTY1, PSMA3,
TMEM47, NCK1, FERMT1, CDH1, LTBP1, AVL9, MPHOSPH6, NPR3, CDKN3, PSMA7, CTSD, HSDL2, PDZK1, GSTO1, RARRES2, TFDP1, ISOC1, STAU2, KLF5, DHFR, SRI, CEACAM1, CLDND1, DCPH1, C6,
SNRPG, ADK, OSBPL1A, HSBP1, GNA13, CBX3, CDK14, FCGBP, HSD11B2, ADM, PMP2, NDFIP1, FBN2, HADHA, FRS2, CBX1, CDCA4, PUDP, RBBP4, DCTN6, AP3S1, FABP1, SIPA1L1, TMEM50B, KRT10,
EIF3E, CRABP2, CDO1, UPB1, ANAPC15, MATN2, TMEM176B, PJA2, SNRPD1, S100B, NDUFB1, CCNF, NETO2, PLS3, FGFR3, CBFB, LANCL1, HTRA1, UQCRB, KRT1, F2RL1, FKBP3, MAP2K6, PIGN, PAICS
